Set: TRIM28
Species: Homo sapiens
Database: Harmonizome dataset CM4AI KOLF21J CRISPRi Gene Perturbation Atlas
Description: tripartite motif containing 28. The protein encoded by this gene mediates transcriptional control by interaction with the Kruppel-associated box repression domain found in many transcription factors. The protein localizes to the nucleus and is thought to associate with specific chromatin regions. The protein is a member of the tripartite motif family. This tripartite motif includes three zinc-binding domains, a RING, a B-box type 1 and a B-box type 2, and a coiled-coil region. [provided by RefSeq, Jul 2008] (NCBI Entrez Gene Database, 10155)
Set type: gene perturbation
Association: gene-gene perturbation associations by differential expression of gene A following perturbation of gene B
Measurement: gene expression by RNA-seq

Increased expression (222):
PRB3 PRELP TRIM17 GLUD2 DCAF4L1 CELA3B PON1 PCDHB4 FOXA2 WNT3A DGAT2L6 PRICKLE4 PI15 MS4A4A OASL IL12RB1 OVGP1 SBK2 HRH1 COL20A1 CEMP1 FGF22 RP1L1 ZNF492 SERPINE3
UNC13C H2BC10 THRSP CXCL1 RAPSN B3GALT4 PTGER1 RPL3L CACNB3 MS4A18 RGPD6 LYZL6 PECAM1 SPINT3 TOMM20L RIMBP2 CLEC19A C8orf48 CD300A SIGLEC9 ASB14 TUBB1 DIRAS2 TNFSF13 CPB2
LOC124900192 PNMA8B GOLGA6L7 CES4A HAO2 GBP4 BGN EFNB1 CLDN16 ALX3 BATF3 ODAD1 PWWP3B MYOCOS OR56B2 WASL-DT RPS21-DT DUSP13B LINC02798 FNDC11 ATP5MGL TRARG1 NTMT2 MINAR2 ACSL5
WDR64 TFEC TLR8 TLR5 C1orf167 STYK1 ANXA13 LIX1 CHRD SERTAD4 TUBA3D MYOC SPDYE16 GJD4 ZNF441 ZNF446 MS4A5 HNF1A WDR93 PCDHGC3 NPIPB7 SAMD10 IL1R2 CACNG2 TFPI
MAPK8IP2 CD177 CELA2B CIDEC COL11A2 PLA2G4E DCAF12L1 CABP7 ITGBL1 NUTM2G AOC3 PSORS1C2 REEP1 CACNA2D4 ADM5 LCP2 CYP2C19 FGF18 USP17L7 DAND5 FNDC8 CCL25 NLRC3 SIAH3 OR4D1
CALY RBPJL ETV3L ALOX12B TTC22 ZNF831 PCDH12 IL19 MUC16 C18orf63 PHOX2A ETNPPL TSLP CTAGE9 HOGA1 GOLGA6C SH2D4B SLC36A2 GRAPL CRIP2 TLDC2 ADRB2 PROM2 BTBD16 ST8SIA4
SMCO1 SCIN PFKFB1 TMEM52B DNAH2 PMCH ARHGEF25 FAM89A KYNU IDUA TAS2R19 MYO1G MRC1 BEGAIN CRYAA OIT3 PRR22 DCST2 DKK2 AZU1 KIF19 DNAJB7 TGM6 LPO NLRP7
FRMPD2 LY6G5C RASAL1 ELOVL6 WNT2B CDYL2 CEP295 TMEM144 GAL3ST1 RELL1 CNTNAP2 PRKCA FOXP1 PLA2G15 SLC5A2 ZNF649 TRIM23 CBFA2T3 FOXK2 NFYC FCHO1 RALGAPA2 NOTCH2 SV2A CLDN14
CBX5 FUNDC2 RAP1A SAC3D1 ELOVL1 DPM3 UTP14A CEACAM19 TMC6 TMEM11 GLI1 RPA2 ASPHD2 MEMO1 LEPROT ZSCAN2 PRICKLE2 RALGDS HNRNPA2B1 BANP PDZD8 GPNMB

Decreased expression (116):
APBA3, MEGF10-DT, MTCP1, KLHL25, SPDYE5, SLC30A3, DMGDH, NHP2, DHTKD1, DEFB134, CORIN, C17orf100, NLRP2, LTBP2, SULT1C2, LRRC39, RGL4, BTN3A2, CIITA, KCNIP2, ACCS, NUDT17, NPIPA2, HEPHL1, MRO,
SLC44A4, NCCRP1, B3GNT9, LIPH, UPP2, STARD5, TRIM68, TMEM200B, EMILIN1, SLC7A14, VSTM5, NEIL1, ODAD4, GPR68, ERFE, DHFR2, PNMA8C, NAT1, CDC42EP4, FAM209B, ZNF524, HKDC1, PEX12, PRH1-TAS2R14, DHX8,
DNAH10, DYDC1, CSP2, SCN7A, C1QTNF7, TNN, TCF24, ACTL6B, MIEF2, IFIT3, UBXN6, MFAP3, KCNJ2, SLC1A4, IKBKG, ABCA3, THAP2, RWDD2A, NDC80, ANKRD27, FLT4, PNMA6A, NPIPA5, CXCL5, NOTCH2NLA,
DPP7, TTI1, PHF21B, ATP2C2, NUDT15, GTF2H1, ZNF74, VPS4B, NAA20, EYS, LRRCC1, UBE2A, HGS, TRPC1, CASC3, TMEM51, GPC2, SDR42E2, PSMB9, KDF1, PHKG1, GDF3, DSC3, PTPRN, EIF5A,
ELOB, DUSP7, ZNF469, FAM135A, CPT2, BIRC6, PRR14, MSMO1, NAAA, RARRES2, TCF7, FMO4, THOC1, PLPP6, HDGFL3, RASIP1
